# MGS1220 Murine age8wk gastroc tenotomized d7 v contralateral control GSE25908

Organism: Mus musculus
Source: Enrichr library SysMyo Muscle Gene Sets
Set type: genes differentially expressed in disease samples or models against controls
Resource: http://sys-myo.rhcloud.com/

Down-regulated or lower (247):
Myo5a, Dap, Fndc1, Laptm5, Fn1, Fbln7, Sh3pxd2b, Cyba, Fstl1, Sting1, Ifitm2, Lpar1, Gpx3, Unc93b1, Angptl4, Clec11a, Scpep1, Sfrp4, Rgs10, Cks1b, Dpt, Fat1, Nsmce2, Nckap1l, Fgd2,
Postn, Smim3, C1ra, Itgb2, Anxa5, C1qb, Bgn, Il10rb, Mmp3, Zfp36l1, Pld4, Pcolce, Efhd2, Man1c1, Hexa, Selp, Pi16, Maged2, Mt1, Acsl5, Glb1, Csgalnact1, Mxra8, Mmp13, Akr1b8,
Top2a, Anpep, Cd300ld, Kctd12, Lgmn, Socs3, B3gnt9, Adgra2, Mcub, Rrad, Coro1b, Col3a1, Lum, Tyrobp, B4galt6, Mmp11, Fcgr3, Mmp14, Sorcs2, Efemp2, Fxyd5, Ctsk, Scn7a, C1qtnf2, Cthrc1,
Tgfbr2, Lst1, Ltbp2, Slc16a2, Crlf2, Col5a2, Cmtm3, Gltp, Plat, Lyz2, Serpinb1a, Pdgfrb, C1qtnf3, Scarf2, Sfrp2, Svep1, Tbc1d2b, Sln, Fcrl2, Ncf4, Ctsh, Naglu, Pros1, Olfml2b, Ccn5,
Clec10a, Apobec1, Cybb, Arsi, Sned1, Thbs3, Tspo, Lipa, Tmem176b, C1s1, Ly86, Emb, Dpysl3, Lbp, Metrnl, Thy1, LHFP, Srpx2, Npdc1, Rab31, Ctss, Fcer1g, Pip4k2a, Arhgap11a, Ifi30,
Ccdc80, Bicc1, Mrc1, Igfbp4, Col14a1, Nox4, Fst, Serping1, C1qa, Rab8b, Mmp2, Lox, Man2a1, Timp1, Tmsb4x, Ptprc, Col6a3, Lgals1, Il1rl1, Nbl1, Rab34, Plxnb2, Serpina3n, Clec4a3, Abi3bp,
Dse, Vim, Mrc2, Fzd1, Tmem45a, Rab3il1, Lgals3, Tmem176a, Prg4, Ugcg, Prrx2, Cd52, Kdelr3, Ccl8, Cd300lb, Pltp, Loxl1, Dram1, Sh3bgrl3, Cd53, Thbs4, Dab2, Stab1, Cilp, Sirpa,
Hsd3b7, Npc2, Wfdc17, Wdfy4, Cd68, Vat1, Coro1a, Mt2, H2-Aa, Csf1r, Clic1, Fermt3, Fap, Grn, Mgp, Emp3, Shisa5, Fkbp1b, Nrros, Litaf, Plac8, Cxcl16, Ppic, Ccna2, Cd44,
Cotl1, C3, Il13ra1, Gpx8, Scara3, Lcp1, Itm2c, Ppib, Pdpn, Adgre1, Loxl3, Ebp, H2-Ab1, Anxa4, Cpxm1, Crtap, Cd74, Ctsz, Rbp1, P2ry6, H2-Eb1, Igfbp7, Rab29, P3h3, Anxa1,
Mfap2, Mpeg1, Tmem106a, Csf2rb2, Cdh11, Fcgr2b, Sulf2, Cstb, Rin2, Rassf4, Lxn, Rgs2, Dsel, Gpx1, Csrp2, Ly6a, Osmr, Spp1, Chst12, Tlr2, Junb, Cytip

Study: GSE25908
